Gene set: kawain-3670
Species: Homo sapiens
Database: Harmonizome dataset CMAP Signatures of Differentially Expressed Genes for Small Molecules
Set type: small molecule perturbation
Association: gene-small molecule associations by differential expression of gene following small molecule perturbation
Measurement: gene expression by microarray

Increased expression (100):
A4GALT, ADAMTS5, ADGRL3, ADORA3, ANGPT4, ANXA10, AP2B1, APP, ARSD, B9D1, BLZF1, CADM3, CAT, CCDC177, CCDC57, CDH9, CDO1, CLEC4M, CNGA1, CROCCP3, CSF1R, CTIF, CYP2D6, CYTH3, DEPP1,
DGCR2, DOK1, ECM2, EGFR, FABP3, FBXO40, FKBP10, FLJ11710, FN1, GAB1, GPC3, GPR85, HLCS, HNF1A, HOXD1, ITGA7, KDM4B, KLRF1, KRT37, LDHC, LILRB3, LIMK2, LOC100294391, MAGI1, MAP3K13,
MBD2, MDM4, MOBP, MTHFR, MTSS2, MUC8, N4BP1, NBR2, NPM3, ODAD2, OR2B6, PAX8, PDE4C, PDPN, PGLYRP4, PIK3IP1, PLA2G1B, PRELP, PRLH, PSG9, S100A12, SENP7, SERPINB3, SFTPB, SIRT4,
SLC15A2, SLC24A2, SLC2A3, SMOX, SPINK5, SRSF7, STAT4, STK16, TACC1, TAF15, TBC1D30, TBX5, THRB, THSD4, THTPA, TMED9, TNK2, TRAC, TRIM48, TRIO, UNC13A, USP22, UTY, YBX2, ZBTB7A

Decreased expression (99):
DRC4, EPN1, GMIP, SETD1A, CDK3, H3C8, RAD54L, SH3BGR, ZNF639, INF2, RPRM, SAYSD1, PCSK7, CLCN6, IFI6, WT1-AS, PLD3, PARD6A, ARC, ENOX1, PRSS8, LHPP, SUZ12P1, VN1R1, BCL11B,
SGK2, PPP1R3C, ADAP2, CUZD1, TEP1, NACA2, CYP1A1, ANKH, TFCP2L1, CIDEC, TIPARP, LRRC61, CDON, PREX2, MTMR12, CACNG4, ZNF276, PODNL1, MEGF8, CACNA2D2, TIMP4, SCARA3, TMEM212, IL22, MYLK,
PCBP4, GIT1, SCN8A, RUNDC3B, CDK6, SP4, MYL5, ZNF862, PTK6, PLPPR4, ALPP, ERO1B, HMGB3P1, PRR15L, PRF1, PID1, LIME1, NFKBIL1, PLEKHF1, IQCC, CARD8, PPP2R3B, RAB36, KCNS1, CWF19L1,
ZC3H12A, CDK5RAP2, PTGS2, ZNF749, H2AC13, RAB4B, ACSS3, FZD8, NPR3, WNT10B, MN1, GPR3, SLC67A1, WFDC2, PADI1, CAPN5, PLD2, SIRT6, CDHR2, NIPAL2, PIGQ, TRDMT1, TINF2, TRAPPC14
